Organism: Homo sapiens
Source: Enrichr library RNAseq Automatic GEO Signatures Human
Set type: genes differentially expressed between conditions of a GEO RNA-seq study

Up-regulated or higher (250):
ACTR3, AFDN, AFF4, AHCTF1, ANKHD1, ANXA1, AP1G1, AP3B1, APPBP2, ARHGAP12, ARHGEF12, ASCC3, ATP11B, ATP2C1, ATP6V1A, ATR, ATRX, B3GALNT2, BBX, BCLAF1, BLTP1, BPTF, C6orf62, CALM1, CAMSAP2,
CAND1, CAPN2, CCAR1, CCDC14, CCNL1, CCNT1, CD2AP, CD46, CDC27, CDC5L, CENPC, CEP192, CEP295, CGGBP1, CLINT1, CLIP1, CLTC, CMPK1, CNOT1, CNOT6, CNST, COPB2, COQ10B, CRNKL1, CSNK1A1,
CTDSPL2, CTNNB1, CWC22, CYLD, DDX3X, DDX5, DESI2, DHX15, DIS3, DLD, DNAJC3, DNTTIP2, DYNC1I2, DYNC1LI2, EFNB2, EHF, EIF2S2, EIF4A2, EIF4G2, EIF5, EIF5B, ENAH, EPRS1, ERBIN, ETF1,
ETFDH, FAM13B, FAM91A1, FASTKD1, FBXO38, FLVCR1, FXR1, G2E3, G3BP1, GAPVD1, GDAP2, GGNBP2, GNAI3, GOLGB1, GPBP1, GTF2A1, GTPBP4, GXYLT1, HERC4, HIF1A, HMGCS1, HNRNPH1, HSP90AA1, HSP90B1, HSPA4L,
HSPA5, INTS13, IQGAP1, ITCH, ITPRID2, KPNA4, KTN1, LARP4, MAN1A2, MAP9, MAPK6, MARCHF7, MED13, MGA, MIA3, MIGA1, MLLT10, MOSPD2, MSH6, MTF2, MTR, N4BP2L2, NAA35, NCKAP1, NCOA3,
NCOA4, NCOR1, NKTR, NOL8, NUFIP2, NUP153, ODF2L, ODR4, PAN3, PANK3, PAPOLA, PARP14, PAXBP1, PDCD6IP, PDS5B, PGM3, PHC3, PIAS1, PKN2, PLK2, PPFIA1, PPIG, PPP2R3A, PPP4R2, PPP4R3A,
PPP6R3, PRP4K, PRPF38B, PRPF40A, PSMC6, PTPN4, PUM1, PUS7L, RAB18, RAB3GAP2, RARS1, RASA2, RBBP6, RBM25, RBM27, RBM39, RCOR1, RIF1, RMP64, RNF19A, ROCK1, RPAP3, RPRD1A, RPS6KC1, RSPRY1,
RSRP1, SACM1L, SBNO1, SDCBP, SEC31A, SEC62, SEC63, SETD5, SGK1, SLC25A36, SLC33A1, SLC38A2, SLC71A1, SLU7, SMCHD1, SMG1, SNX13, SNX14, SON, SPCS3, SPICE1, SRP54, SRSF11, SRSF5, SRSF6,
SSR1, STK38L, STT3B, STX16, STXBP3, SUCO, TAOK1, TASOR, TAX1BP1, TBK1, TBL1XR1, TEAD1, TIA1, TLK1, TMED5, TMEM167A, TMEM87A, TOP1, TRA2B, TRIM33, TRIM37, TRIP12, UBA3, UBQLN1, UBR1,
UBR5, UBXN4, UBXN7, UCHL5, UGCG, UPF2, USP24, USP38, WAC, WDR26, XPO1, XPO4, YTHDF3, ZC3H11A, ZC3H13, ZFP91, ZFYVE16, ZNF146, ZNF207, ZNF326, ZNF432, ZNF550, ZNF654, ZNF841, ZZZ3

Down-regulated or lower (250):
ABHD14B, ABLIM2, AC012314.1, AC012314.2, AC012314.3, AC012314.4, AC012314.5, AC012314.6, AC024592.12, ACTG1, ACY1, ADCK2, AGBL5, AHCY, AIMP2, AKIP1, AKR7A2, AKT1, AL078584.1, ALKBH7, ANGEL1, AP1S1, APH1A, APOC3, APRT,
ARF5, ARL2, ASB13, BLOC1S1, BOLA1, BTBD2, BUD23, C14orf93, CCDC124, CCN5, CCND3, CCT7, CD320, CD63, CDK16, CHCHD2, CHID1, CHMP2A, CHST12, CLIC1, CLPP, COA4, COPE, COPS6, COQ8A,
CSKMT, CTDSP1, CTXN1, CUEDC2, DDX49, DEAF1, DECR2, DHX37, DPM3, DPP7, DTYMK, DUSP23, ECSIT, EEF1A2, EEF1G, EEFSEC, EIF3G, ENDOG, ENTREP3, ERGIC3, ERI3, FAH, FAHD2A, FAM174C, FAM53B,
FASTKD4, FAU, FDXR, FIS1, FKBP5, FKBP8, FMC1, GALK1, GEMIN6, GFER, GHDC, GPM6B, GPX4, GTF2F1, GU182355.5, GUCD1, HAGHL, HECTD3, HMBS, HMG20B, HPS1, IMP3, IRF2BP1, ITGA10, JDP2,
JOSD2, KHK, KIR3DL2, KIR3DP1, KLHDC8B, LAMTOR4, LAPTM5, LETMD1, LRRC41, LSM2, MACROD1, MAN2B1, MAP2K7, MCRIP2, MDH2, MECR, METRN, MIF, MIF4GD, MINDY1, MLST8, MMP24OS, MRPL10, MRPL4, MRPL43,
MRPL53, MRPS16, MRPS21, MRPS24, MTLN, MVB12A, NAA10, NAA80, NDUFB11, NDUFB8, NDUFS7, NLRX1, NPM3, NPTX1, NSMF, NSUN5, NUDT14, PGAM5, PHB2, PINK1, POLE4, POLL, POLR1H, POLR2E, POLR2I,
POLR2J, POP7, PPP2R5D, PQBP1, PRDX2, PRKCSH, PRXL2B, PSMB8, QARS, R3HDM4, RABAC1, RBFA, RCC1, RCC1L, RHOC, RIPOR2, RNH1, RP11-740C1.2, RPL18, RPL28, RPL30, RPL35, RPL41, RPLP1, RPP25L,
RPS10, RPS18, RPS19BP1, RPS21, RPS28, RPS28P7, RPS9, RPSA, RRP9, S100A4, SCAP, SDHAF4, SELENOO, SELENOP, SELENOW, SERF2, SERPINA1, SHISA5, SIGMAR1, SIRT3, SLC25A26, SLC27A5, SLC37A4, SLX9, SMDT1,
SMUG1, SNX17, SSR4P1, ST6GALNAC6, STRA13, STX10, SZRD1, TEN1, TERT, TIMM17B, TIPE3, TLE2, TLE6, TMEM101, TMEM115, TMEM129, TMEM161A, TMEM222, TMEM258, TMEM37, TNFSF12, TNS2, TPGS1, TRAPPC6A, TRIM65,
TSLIG3C, TSPO, TXN2, TXNIP, TYRO3, UBA52, UBL7, UBXN1, UQCRH, USE1, VPS4A, VPS72, VSTM2L, WDR13, WDR45, XAB2, ZBTB16, ZDHHC4, ZMAT5, ZNF358, ZNF428, ZNF524, ZNF581, ZNF593, ZNHIT1

Gene set: Dataset Revealing Molecular Features GSE132083 1
Study: GSE132083
